Organism: Homo sapiens
Source: Harmonizome dataset LINCS L1000 CMAP Signatures of Differentially Expressed Genes for Small Molecules
Set type: small molecule perturbation
Association: gene-small molecule associations by differential expression of gene following small molecule perturbation
Measurement: gene expression by L1000 assay

Increased expression (79):
PRUNE2, CLU, CA12, PRKCQ, AKR1B10, HMOX1, EPHX1, GCLM, UGDH, ALDH3A1, CTSL, AKR1C2, ABHD4, FOLR1, GJA1, PIR, GCLC, NRCAM, FTH1, DENND1B, HILPDA, AKR1C1, PAPSS2, TXNRD1, UCHL1,
TM4SF1, HSPH1, DUSP1, WT1, ITM2A, PLIN2, IER5, DNAJB1, 1060P11.3, FZD7, SEL1L3, AKR1C3, ADGRG1, SPP1, AK4, SERPINH1, HSPA6, PROM1, BMP4, FZD10, PTPRN2, NPR3, SERPINI1, SCD, FGL2,
TDP2, RHOBTB3, BAG3, PMP22, SLC2A3, SFN, VCAM1, ADM, KYNU, SLC7A11, HSPB8, SLC7A7, ME1, SLC27A2, HSPA1A, YWHAE, THBD, FABP4, TPBG, SQSTM1, REEP1, HSPA2, TUBB6, NQO1, AQP3,
ABCC4, KEAP1, CST1, HTATIP2

Decreased expression (37):
DUSP10, SPINK1, ALB, MX1, IFITM3, IFITM1, IMPDH2, LPIN2, TXNIP, ALCAM, LUM, MT1E, RAB4A, GPX1, FAM3C, NR2F2, TAF10, TRIM22, SORBS2, ZBTB18, TGFBR2, FMO3, IGFBP3, TMEM131L, ALDH1A3,
GABRP, IFITM2, GSTM3, ERBB3, ISG15, SPARC, TFAP2B, H1-0, ZDHHC6, IL6ST, F3, F5

Gene set: BRD-A56020723_CA-074-Me_A375_6.0_h_10.0_um
